naltriben-mesylate
Homo sapiens, Harmonizome dataset LINCS L1000 CMAP Chemical Perturbation Consensus Signatures

Set type: small molecule perturbation
Association: gene-small molecule associations by differential expression of gene following small molecule perturbation
Measurement: gene expression by L1000 assay

Increased expression (297):
EPHB2, PFKL, PLEKHM1, CACNB2, CASP4, CDHR1, DDR1, CA11, WNT3, DUSP22, DEPDC5, ZBED2, TBXA2R, SNX10, ADCK2, NRTN, NDUFC1, FAIM, APOLD1, TMEM74B, FNBP1L, CSNK2A2, MOS, GPA33, FAM76A,
LYST, IL18, PFDN4, PEX2, SLC1A2, HOXA4, FBXO2, GSTT1, IL2, CCR6, NRCAM, SLC1A3, COBL, TPPP3, UQCRB, CEP70, RPA4, EXT2, ATP8A2, SERPINA6, PRDX2, CFDP1, CXADR, SPTLC2, LRP3,
SHMT2, CEP57, GPR88, ACBD4, SLC22A5, DLX4, RAB17, UBA2, SNX29, UPF3B, AKAP8, CACNA1H, DUSP2, GUCY2C, WWOX, IL21R, IL17A, MAGEB1, CCNB1IP1, UTS2, PIK3CG, CD1C, WDR7, CACNA1B, CIAO2B,
RBM42, TMEM255A, CFTR, DIAPH2, TBCA, GLI2, CD1A, PDE1C, APLP1, ANP32B, NEK9, PNLIPRP2, CHMP2B, ZDHHC8BP, CTAG2, NBN, NR1I2, F2RL2, GBX1, SFI1, PCDHA5, CDKN2A, SLA, GRAMD4, FLT4,
HNRNPR, TCIM, PTH, ZNF446, GSTZ1, ADCY3, KRT8, PLAGL1, XRCC6, COL5A2, IKZF3, TEX12, HSPBP1, HMHB1, MAGEC2, TASL, TCF20, EMID1, TULP1, PDE2A, MAGEA12, GSTA3, FCGR1A, KRT85, DNAL4,
EPPK1, KRT75, NSF, TRAPPC6A, AVL9, SMARCD3, CASP1, KALRN, ZFR, PACRG, TMEM147, DYNC2H1, ZNF318, HTRA1, EYA4, FEZ1, ALPI, SERPINI1, CASS4, SV2A, MAGEB2, DDOST, ZNF780B, CLIP2, ID4,
NXPH4, CPA2, FTO, CAMTA2, NDUFS7, PATZ1, GPATCH1, MYOF, POMT2, SDCBP, PCDH17, LAMB4, LGALS9, REX1BD, NLGN4X, HCN4, FZR1, IL3, CFLAR, HOXB7, NOS2, SPINT1, SIK1, CHMP2A, SPOCK2,
KCNJ2, LIG3, PANX1, MAGEA3, GNB5, TBC1D22A, PHKA2, KPNA1, GNA11, CSPG4, UQCR10, SIRT6, FGFR3, LOXL2, FOXI1, NPHP4, HOOK1, SLIT2, ZNF177, SORBS3, AGPAT3, SPAG1, HLA-DMA, MAGI2, MEIS1,
CARTPT, RAB31, ARID5B, CD207, CCDC198, NDUFA6, CA12, HIC2, OLA1, CEP83, NETO2, UCP1, YWHAB, CLIP3, COX6C, RBM28, SLC35F2, TAS2R3, KRT34, R3HDM4, LY6H, TRPC2, GAGE1, ADGB, ADTRP,
STAMBPL1, ZDHHC13, NDUFAF5, ACO2, COL9A3, SEC61A2, PFKFB4, NSFL1C, TAF1D, NDUFB2, ATP6V0E2, ABCA7, ACD, SUN1, DNM1L, CD99, TMPRSS15, RNF126P1, IFT57, CCDC81, COXFA4L2, NFKBIE, DLG2, SQOR, ANKMY1,
CFAP46, PRR13, RTN1, SSX7, KRT84, SERPINB7, GSAP, GJA3, DPM1, GK3, UNC93A, NCOA6, PWP2, MYO1A, NOX1, AMPD3, SEMA3F, TRRAP, CPLANE2, AP5Z1, NEO1, SERINC3, NSMAF, STAT5A, HIP1,
INSL4, GYPE, GDF9, COX17, DYNLRB1, TLCD3A, TTC33, LIMK2, MDM4, GRIA2, TTC12, RPS2, SVEP1, GP6, RTCB, PSMC4, LRRC32, SUGP1, SYF2, IL10, CBS, SMARCC2

Decreased expression (321):
TERT, PPP1R13B, RFX5, IFNAR1, UBAP1, CASP10, MC4R, H2AZ2, ITGB1BP1, SLC25A20, CMPK1, TIMM23, POLR1C, HAUS6, QTMAN, SLC15A2, FBXW11, CHFR, GPRC5D, BCAS1, ANXA10, REEP5, GPBP1L1, YY1, PALS1,
ALAD, CCP110, PPP2R3C, RABIF, MIA3, PPM1A, HDHD3, FABP3, TMEM223, TDRKH, MARK3, KIR3DL1, RRH, CCDC57, RABL3, MAP2K5, TRMT44, ABRAXAS2, AOC3, COLQ, OAS2, TOR1A, COLEC11, MT2A, PCYOX1,
RMND5B, ABCD2, MERTK, CCSER2, DBNDD1, POLE3, FHOD3, KRT5, SPOCK3, KNTC1, CALCA, SAMD9, TRPV1, GPR39, CAB39L, STIL, FAT2, PRKAG2, UBE2D4, ZFR2, PEX11B, SCN4A, NUDT7, UBE2G1, EFCAB14,
RAB29, PCCB, GPD1, STX17, CCDC69, MME, TMX2, POLR3F, PFKFB2, RFC3, INHA, IPO13, TSLIG3A, MYBL1, PCDHA2, BTD, BUB3, CNMD, CALB2, CADPS2, PRELID3A, BPHL, NSD2, MTMR10, WDR55,
ENSA, WNT10B, LINC01565, PARG, TSPYL5, TIMP1, TNS1, LHFPL6, DRD3, TOGARAM1, LDB3, POLH, OTOR, PLGRKT, OR2H2, MMACHC, EEF1A2, SNAPC3, RARS1, PDCL, CYB561, SLC2A4RG, ELK4, LRP8, PPP2R3A,
RASL11B, AKR1C2, MYO16, PSIP1, CD38, TMEM165, SLC38A2, MT1X, TFF2, PLK4, KLHL21, H2AJ, PSME4, RB1, UBE4B, KCNJ4, AQP7, SLC13A3, PLEKHA6, TREM1, MYOC, TXNDC9, DPYSL3, AQP5, MIA,
AKR1C1, ERMP1, XRCC3, LEP, TRIM24, PAGE4, PRKAR2B, CCT5, OGFRL1, EPHA7, ZNF415, ADRA2A, TBC1D4, ENO3, BTBD7, UAP1, RNF31, ERVMER34-1, IFT22, LRRN3, NQO1, TRPM1, NDUFS1, MATN2, HSD11B1,
MSMB, HGD, LMAN1L, PLXNB3, POPDC3, HTR1E, CYP17A1, ZC3HAV1, NKX2-8, RPS11, KRT14, RAP1GDS1, ARMC9, FAM114A1, AMOT, TUBA1B, CHST11, CAMK2G, ORC3, ATP5F1A, AK4, SMARCAL1, CNOT6, HBS1L, STIP1,
REC8, STEAP1, DYRK2, IL18BP, GTF3C4, DHFR, SNX7, ACTR8, RHOBTB1, DENND1B, MEFV, HTR6, HJURP, COX15, POLQ, SLC17A5, SGCA, RGS17, GFPT1, LIAS, AKR1C3, FOLH1B, ABI2, SEMA3C, FBXL4,
MED8, PABPC4, TAF5L, ARPC5L, SLC45A2, ZNF85, TRNAU1AP, MT1HL1, UBAP2, BRCA2, TAGLN3, FBXO28, LRRC20, CEBPE, RPL23AP7, EPHX1, HLA-E, MCM6, C3orf36, XRCC4, MCM10, DIP2C, TACR2, SLC25A16, SS18L1,
MRPS27, HSD3B2, MLXIP, BCL2, NAA40, KLHL12, ARMCX6, RGP1, RASAL1, MUC7, COLEC10, ENTREP1, MYOM2, TNFSF13B, TRIT1, ENOSF1, ZWILCH, MAPK13, FAM110D, PKP1, ITGB1BP2, TINAGL1, LTK, ATRNL1, AMPD1,
TTC9, PORCN, RIPK1, ALDH8A1, LHFPL2, SLAMF7, DNA2, VPS33B, ACSM3, TOE1, MRPL58, RAP2A, MICAL2, FAT4, NUDT6, TUBB6, CUX2, LINC02249, F11R, TRAK2, HELLS, BBS10, FAM163A, PLXNC1, MYCN,
SBNO1, PYGM, CDC37L1, CKAP2, CTNNA3, ABCA11P, HNRNPAB, PPIEL, ASF1A, SYNE3, ABCC6, ADI1, NTAN1, SPRYD7, PRDX3, CD2AP, SLC30A4, SHB, GPATCH2, GSTT2, LINC00472
